Gene set: LDLR
Organism: Homo sapiens
Source: Harmonizome dataset LINCS L1000 CMAP CRISPR Knockout Consensus Signatures
Set type: gene perturbation
Association: gene-gene associations by differential expression of gene A following perturbation of gene B
Measurement: gene expression by L1000 assay
low density lipoprotein receptor. The low density lipoprotein receptor (LDLR) gene family consists of cell surface proteins involved in receptor-mediated endocytosis of specific ligands. Low density lipoprotein (LDL) is normally bound at the cell membrane and taken into the cell ending up in lysosomes where the protein is degraded and the cholesterol is made available for repression of microsomal enzyme 3-hydroxy-3-methylglutaryl coenzyme A (HMG CoA) reductase, the rate-limiting step in cholesterol synthesis. At the same time, a reciprocal stimulation of cholesterol ester synthesis takes place. Mutations in this gene cause the autosomal dominant disorder, familial hypercholesterolemia. Alternate splicing results in multiple transcript variants.[provided by RefSeq, Sep 2010] (NCBI Entrez Gene Database, 3949)
Link: https://ncbi.nlm.nih.gov/gene/3949

Increased expression (249):
MSMO1, SQLE, SCD, ACAT2, HMGCS1, DHCR24, NSDHL, SSBP2, IDI1, TRIM16, SLPI, ABLIM1, AKR1C2, FGG, KRT13, AKR1B10, DHCR7, ALDH3A1, KRT15, G6PD, FDPS, SERPINB2, TRIM29, L1CAM, RELB,
LSS, LAMB3, IGFBP2, AKR1C1, AHNAK2, S100P, HACD1, ME1, PGD, FN1, CES1, HMGCR, KRT7, CYP51A1, PPL, ZNF185, KRT6A, ASS1, TSPAN8, KRT8, ERG28, C3, INHBB, C1S, CHST15,
NRCAM, WNT5A, IDH1, AQP3, GABRE, ATF4, MUC5B, KRT6B, SLC7A11, RAPSN, NEBL, DDR2, S100A2, INSIG1, KRT14, SIK1, KYNU, NKX3-1, FDFT1, SERPINB5, FLNA, ABHD4, TNFAIP2, HMOX1, FADS1,
ROBO1, S100A14, MAGEA3, CETN2, CEACAM5, COL7A1, KRT17, SLC2A1, SC5D, IRS2, FGFBP1, KRT5, PRDX1, S100A10, CP, INAVA, GNAS, GABRP, SCEL, GPX2, AOPEP, CD9, CRNN, MATN2, PI3,
ABCC1, LDLR, MEIS1, RFTN1, HSPA6, RHCG, SRD5A1, PALLD, MAMLD1, GUCY2C, ATP2A2, RRP12, TLE4, HHEX, CYFIP1, FGB, MSMB, NEAT1, COL9A3, CLU, KIF5C, NQO1, ATP6AP1, UCHL1, LPIN1,
RIPK4, CX3CL1, ABCC3, ITGB4, HSD17B7, CBS, SERPINA1, PBX3, IL1RN, SYNM, CLDN1, MICAL3, SOX9, HOPX, MLLT11, BASP1, FGA, COMT, CHAC1, TMOD1, BLNK, AEBP1, GSDME, C1R, CSTA,
HTRA1, AGR2, IRAK1, SLC2A5, KLF5, SCNN1A, PUF60, TGFB1I1, PERP, STC1, CRELD2, LAMC2, RRAGD, KLK10, DMD, PSCA, DEPTOR, MMP10, BTF3P11, SLC39A4, DES, SLC7A7, FABP7, TFRC, PITX1,
F3, TRIB3, IGSF3, CHI3L2, SLC25A1, AGT, APOB, C1RL, REEP1, TGM1, TNIP1, SORD, LCN2, CXCL10, DRC9, RFX5, SCRG1, LIPG, CDH13, KRT16, LYPD3, MAL, CLIC3, ALDH3A2, STXBP1,
RDH11, MACROH2A1, GSTP1, LYN, AUTS2, EPS8L2, F12, BCAP31, COL11A1, ENO2, VLDLR, GPR87, COL9A2, SLC12A2, CLTB, APOA2, PEG10, HILPDA, BIK, TGFA, PEG3, RRAS, TGM3, CRIP1, PIR,
CLCA2, SCPEP1, TNS3, UGDH, ACSL3, BLVRB, H1-0, APOA1, CTSV, VSNL1, KRT19, SPRR3, ALCAM, VCL, CORO1A, DNAJC6, SYNE3, WASF1, MMP11, COL5A1, SEPTIN6, GSTA4, EMP1, BRD1

Decreased expression (250):
CXCL14, RNASE1, MT1E, NFATC3, JCHAIN, SRGN, ARMCX2, PAK1, CD36, CRABP1, TXNIP, LXN, PLIN2, SELENOP, LSM5, MXRA8, ZBTB20, ISG15, SLC4A4, CPVL, CYCS, FGFR1, FKBP11, FIS1, RNPS1,
SELENBP1, IFITM1, CYTIP, GZMB, CD320, TXNDC9, KLF10, IFI27, PTPRN2, SCGB1D2, ADGRF5, CA2, TUBB6, RHOB, GZMA, CST7, TYROBP, SLC3A1, BTG2, EGR3, PCK1, HERPUD1, RSAD2, CA4, PRDX2,
GLIPR1, F13A1, MDFIC, GALNT11, ACSL5, ESR1, CDC20, UQCR11, IFIT1, ECI2, POLE2, EVI2A, CTSG, CASP1, DLX5, PIN1, FRZB, GADD45B, RPL36, DDX60, NDUFB2, POSTN, OLFM4, LPXN, CCL4,
CYBA, PHACTR2, ABCA8, EGR1, EDN3, ALPL, TTC39A, SAMSN1, CKS2, LYZ, PON2, ARID4A, CCDC92, CIRBP, ADGRL4, TENT5C, ATP5F1D, TMT1A, HOXB6, CD209, HOXB2, EDNRB, RNASE6, GPR171, ISYNA1,
NDUFA5, NAT1, ABCG1, LDB2, CITED2, THAP12, NPTX2, BBX, SNRPG, ATP5ME, SKAP1, AKAP12, TARP, CHN2, MT1H, BPHL, FAXDC2, AQP8, SERPINF1, TLR4, IER2, TFF3, LEFTY1, FGL2, TMEM106B,
CDCA4, XCL1, ZBTB38, EPCAM, TBL1XR1, C1orf54, HSD17B2, ACP5, CTSK, FBXL5, MS4A12, PRF1, CRYM, GNPTAB, OASL, ZNF562, HERC5, RARRES2, C19orf53, TMEM176B, NANOG, EIF1AX, MFAP2, MYBL1, SERPINI1,
FNDC3A, NDUFA7, CLCA1, EEF1E1, DNASE1L3, BSG, ENPP1, IFI44L, P2RY14, LANCL2, KLRB1, ATP8B1, H2AC8, IL17RB, BIRC2, CISH, SLC16A1, PRKACB, ASRGL1, TIMM9, ZNF160, TRIM22, SCGB2A2, LIMA1, ASCL1,
PLAAT4, TBX2, TOX3, SEMA6A, ATP8A1, CDK17, ZNF586, NKG7, MYCN, DAB2, FKBP14, H2BC5, PPP3CB, XPNPEP1, PUDP, NDUFA3, HNMT, CHRDL1, MT1HL1, BUB1, DHDDS, SUV39H1, LRRC17, GUSBP3, KCTD12,
KAT2B, AKAP7, CCR2, FAM3C, ZNF721, RNF144A, PDGFA, CD2, POU5F1B, RESF1, CPB1, POU5F1P3, SFTPB, CCDC91, CCL13, SLC26A3, F2R, ECHDC3, GIMAP4, PDE9A, COX7B, PLA1A, RAB38, SLFN12, CD93,
CCNA2, RHOBTB3, HAUS2, CCND2, MDM2, LYRM4, TRAPPC2L, GALNT10, ARMCX1, PCSK1N, MS4A4A, DNAJB14, DENND1B, SLAMF7, CASP4, COX17, PLOD2, GPM6B, CDKN1B, ADIPOQ, GUCA2A, AMD1, BEX1, TMEM204, SETD6
